Organism: Homo sapiens
Source: Harmonizome dataset Carcinogenome Chemical Perturbation Carcinogenicity Signatures
Set type: small molecule perturbation
Association: gene-small molecule perturbation associations by differential expression of gene following small molecule perturbation
Measurement: gene expression by L1000 assay

Increased expression (23):
SPAG4, ABHD6, DYRK3, BUB1B, FSD1, MINDY1, PPM1G, KDM5D, DDX3Y, IGFBP6, PDIA2, BMP4, WDR37, EIF1AY, MTREX, JAKMIP2, CHEK2, S100A3, PGC, BTK, PCNT, FANCC, TMEM51

Decreased expression (17):
CDKN1B, CNDP2, VPS28, SMC1A, MT2A, NINJ2, LDHB, SKIC8, PUDP, PDLIM1, EIF2B2, LSM2, CD24, COL21A1, TP53BP2, SF3B5, NEDD9

Set: CRCGN015_MCF10A_48H:K23
tris(2-chloroethyl) phosphate 33.43 um perturbation at 48 h in MCF10A (Carcinogenome)
